Organism: Homo sapiens
Source: BioGRID ORCS
Library: CRISPRn (Hundley, 2021) (CRISPRn, knockout, Cas9)
Format: Pool, positive and negative selection
Genes scored: 697
Analysis: Log2 Fold Change (L2FC)
Hit criterion: Score.1 (Log2FC) <= -0.3 AND Score.2 (p-Value) <= 0.01 OR Score.1 (Log2FC) >= 0.3 AND Score.2 (p-Value) <= 0.01
Study: Hundley FV (2021), PMID 33539788

Hits (1):
- HERC2 (HECT and RLD domain containing E3 ubiquitin protein ligase 2): Log2FC -0.684

Screen: Increased/decreased drug resistance in HAP-1, Cytochalasin D 140 nM
The authors screened for human ubiquitin pathway genes, including 629 E3 ubiquitin ligases and 56 deubiquitinating enzymes (DUBs), whose knockout led to increased resistance to the specified drug (positive log2fc) or increased sensitivity to the drug (negative log2fc).|Biological process: Cytoskeleton
Cells: HAP-1 (Chronic Myelogenous Leukemia Cell Line)
Setup: Drug Exposure, 8 Days, Cytochalasin D 140 nM
Phenotype: response to chemicals
